Set: Mrna Trim71 Conditional Mes GSE62398 1
Species: Mus musculus
Database: Enrichr library RNAseq Automatic GEO Signatures Mouse
Study: GSE62398
Set type: genes differentially expressed between conditions of a GEO RNA-seq study

Up-regulated or higher (250):
2210016L21Rik 2310011J03Rik Abhd17a Adam15 Adrb1 Ak1 Ankrd34a Ap1m2 Ap1s1 Hap1 Aph1a Apold1 Aprt Arfip2 Arhgap8 Arpc1b Atox1 B9d1 Baiap2 Bax Bcam Bcat2 Bdh1 Bend5 Bloc1s2
Bmp4 Bnipl Bud23 C130032M10Rik Cadm4 Capn10 Cbx6 Ccdc28b Ccs Cdh4 Celf4 Ciao3 Cimap3 Cisd3 Ckap4 Clcn2 Cldn6 Cltb Ccr4 Col5a2 Commd9 Cox5b Cox8a Cpe Cyp2s1
Dab1 Dact2 Dalrd3 Dcaf12 Dcbld1 Dctn3 Ddit4 Dglucy Dnal4 Dnph1 Dusp1 Dyrk3 Ech1 Eif3k Elmo3 Eloa Emc6 Emd Emp1 Epas1 Epop Esam Etv4 Exoc3l Fah
Fam168a Fbxw9 Foxj1 Foxp4 Galr2 Gatd3a Gbx2 Gcat Gde1 Get3 Glul Gm9843 Gnb2 Gngt2 Gpa33 Gpat4 Gpx2 Grep1 Grk6 H1f0 H2aj H2bc27 Hars2 Higd2a Hmgn2
Hopx Hras Hspb1 Icam1 Id1 Igsf9 Inhbb Insc Itgb7 Itpk1 Itpripl1 Jup Kdm4b Khdc3 Klf16 Klf5 Kndc1 Krt17 Kyat3 Lamp1 Laptm5 Lemd1 Lmna Lrrc1 Ltbp4
Map2k3 Mdfi Metrn Mis18a Mllt1 Morn3 Mpzl2 Mras Mrpl52 Mtmr11 Myg1 Myl12b Myo1c Myo1g Naa20 Naprt Ncbp2as2 Ndufa11 Ndufa3 Ndufb11 Ndufb2 Ndufb6 Nectin1 Nherf1 Nhsl3
Nkx6-3 Nme4 Nnat Nod1 Nqo1 Nr4a1 Nrg2 Ntn1 Olig2 Osgep Pak6 Pccb Pcyox1l Pde9a Pelo Pet100 Pgap2 Phpt1 Pipox Pitpna Plek2 Plpp1 Plxnb2 Pnp2 Polr1h
Polr3gl Ppm1j Ppm1m Ppp1r16a Prr13 Psmb3 Ptk2b Rab25 Raet1e Rasa4 Rassf7 Rbfa Ripply3 Rpl41 Rps6ka4 Rsad2 Rtkn Sap30bp Sec14l1 Sema4a Senp3 Sfn Slc20a1 Slc25a17 Slc25a38
Slc29a1 Slc38a12 Slc52a3 Slc5a11 Slc61a1 Slc66a2 Slc6a1 Slc6a8 Slco4a1 Snai3 Sned1 Snx24 Socs3 Spint2 Spry4 Stk16 STRA13 Sult4a1 Sys1 Tada2b Tbc1d10b Tbc1d2 Tcf15 Tex13b Tgm1
Tk1 Tle5 Tm9sf5 Tmem79 Tnfrsf1a Triap1 Trib1 Trim32 Tsc22d1 Tssc4 Tusc2 Uba52rt Uba52 Uqcr11 Urah Vamp2 Vkorc1 Vsig2 Zbtb32 Zbtb7c Zc3h12a Zfp36l1 Zfp467 Zfp707 Zic3

Down-regulated or lower (249):
Hivep3, Baz2b, Macf1, Gm12106, Frmd4a, Gpatch8, Ppp2r3a, Zswim5, Peli1, Prom1, H2-T10, Sema6a, Doc2a, Reck, H2-T22, Znfx1, Rhpn2, Zscan4d, Galnt7, Stk32a, Lrrc15, Zc3hav1, Snx10, Cep85l, Clgn,
Ppp1r16b, Col5a3, Mpdz, Hdac9, Parp10, Tmem217b, Snhg11, Pecam1, Six4, Sbf2, Fgfr2, Alpk3, Pgap1, Slc7a6, Dst, Tsga10ip, Hfm1, Dcdc2a, Fam186a, Padi6, Hrc, Epx, Gm2956, Frmd5, Hecw2,
Duxbl1, Ksr1, Rassf4, Klhl24, Plcg2, Tbc1d9, Slco5a1, Prr19, Kif5c, Sorbs1, Ark2c, Mtus1, Lgalsl, Urgcp, Msh6, Slc13a4, Adcyap1r1, Nhsl1, Atp10a, Acsl4, Spic, Nuak1, Med12l, Cecr2, Dicer1,
Glis3, Tubgcp4, Gm3739, Zfp74, Nrg4, Spag16, Meiob, Sfmbt2, Trim71, Prkacb, Zbtb18, Tmtc4, Zscan4c, Prtg, Tek, Tmem145, Sytl3, Chd7, Slc7a9, Ccdc170, Nuggc, Fam13c, Tenm3, Zfp318, Ahcyl2,
Klhl13, Gprc5c, Mbp, Mycl, Coq2, Brwd1, Btbd17, Armcx4, Smco1, Plekha5, Csf3r, Rpl39l, Myh13, Nanos3, Prss38, Lmo7, Pcdh19, Elobl, Zfp608, Sesn3, Gnaq, Zfp993, Rbm41, Arid2, Kitl,
Simc1, Nfatc3, Serpina3m, Idi1-ps1, Chpt1, Srpk2, Tfdp2, Lrrn1, Atxn7, Nrcam, Zfyve9, Slit3, Acaca, Ror1, Styxl2, Abl2, Iqgap2, Ate1, Phlpp2, Ash2l, Zc3hav1l, Map3k15, Rnf213, 2610005L07Rik, Obsl1,
Gm3383, Trim54, Alg13, Asxl1, Bcat1, 1500009L16Rik, Catsperg1, Slain2, Slc43a1, Fam169b, Tex2, Slc11a1, Cgnl1, Dzip1l, C1qtnf6, Scube3, Zfp264, Frrs1l, Ank, RP24-370L8.11, Igsf10, Atp7a, Sema5a, AC152063.15, Mef2d,
Psma8, Fam3c, Akt3, Septin8, RP24-96C7.7, Tspan2, Usf3, Ptges3-ps, Ttbk2, Sash1, Gm3194, Vcan, Onecut1, Dpysl3, Slc6a15, Col26a1, Cap2, Zscan4e, Slc38a8, Rps6ka3, Prune2, Dact1, Cphx1, Smtnl2, Irx4,
Prrc2c, Pdzk1, Gm2897, Tro, Map1b, Tiam2, Sh3pxd2a, Btnl7-ps, Ctrb1, Gm5796, Sema3e, Obscn, Nrsn1, Avl9, Plag1, Syde2, Itih5, Enpp4, Vezf1, Gnb4, Aurkc, Fndc3c1, Gnptab, Tmc3, Btrc,
Usp24, Fam167a, Papolg, Nol4l, Clasp1, BC106179, Cdk13, Neurl3, Tmem72, Ankrd48, Obox6, Lpgat1, Gm12112, Nr6a1, Slc47a2, Ceacam10, Adam19, Zcchc2, H2-Eb1, Ly75, Pla2g5, Myb, Eif1ad7, Tnnc2
